Organism: Rattus norvegicus
Source: Enrichr library DrugMatrix
Set type: genes differentially expressed in rat or human cells and tissues after a compound
Resource: https://ntp.niehs.nih.gov/drugmatrix/

Up-regulated or higher (309):
A2m, Aadac, Abcb11, Abcc2, Ace, Acta2, Adtrp, Auh, Agt, Ahcy, Akr1c14, Akr7a3, Alb, Apoa1, Apoe, Arf4, Arg1, Arl6ip5, Arrdc2, Aspa, Tat, Atp1b1, Atp5f1a, Atp5mc1, Atp5mc3,
Atp5mf, Atp5pb, Atp5po, Atp6v1h, B3galnt1, Babam2, Bnip3l, Bola3, Bpnt1, Btf3, Bud31, Bzw1, C17h6orf62-ps1, C18h18orf32, C1h11orf58, C1qbp, Cacul1, Canx, Cavin3, Cbs, Ccdc47, Ccdc86, Ccng1, Cdc50a, Cdh1,
Cdkn1a, Cdo1, Chordc1, Chpt1, Cidea, Cisd1, Cmpk1, Cog2, Copb2, Cox5a, Cox7b, Crot, Ctsl, Cycs, Cyp2c22, Cyp2c6, Cyp3a23-3a1, Ddx1, Degs1, Dgat2, Dhdds, Dnajc15, Dph3, Dstn, Dynll1,
Ebpl, Ece1, Eef1b2, Eef1e1, Eef1g, Eif2s1, Eif2s2, Eif3h, Eif4a1, Enc1, Ephx1, Esd, Etf1, Ethe1, Fam98a, Fkbp11, Fkbp5, Fmo3, Fth1, Fyttd1, G3bp2, Gabarap, Gdi2, Gnmt, Gnpnat1,
Gsta2, Gstm1, Gstp1, Guk1, HIAT1, Hmgn1, Hnrnpk, Hp, Hprt1, Hsbp1, Hspa13, Hspa5, Hspa8, Hspb3, Hspb8, Hspe1, Ica1, Insig2, Ipo7, Itpa, Ivns1abp, Jagn1, Kdelr2, Lactb2, Lman1,
LOC120101643, Lyve1, Mal2, Manba, Manf, Marchf6, Mcee, Mgst1, Micos10, Mrnip, Mrpl11, Mrpl15, Mrpl17, Mrpl18, Mrpl30, Mrpl42, Mrps30, Mrps31, Mrps35, Mrps5, Mrps7, Msrb1, Mtch2, Myd88, Naxd,
Ndufa3, Ndufa5, Ndufb11, Ndufb5, Ndufb7, Nedd8, Nek7, Nherf1, Nifk, Nme2, Nnt, Nomo1, Npm1, Nptxr, Nqo1, Nsa2, Nsun2, Nudt21, Nudt4, Nus1, Odc1, Orm1, Osbpl9, P4hb, Pah,
Pcbp1, Peli1, Perp, Pfdn1, Pfkfb1, Pgam1, Pgap6, Phb2, Pitpnb, Pkdcc, Pnpla2, Polg2, Pon1, Ppa1, Ppcs, Ppp1r3c, Ppp2ca, Psma1, Psma2, Psma4, Psma5, Psma6, Psmb2, Psmc1, Psmd5,
Psmd6, Ptcd3, Pttg1ip, Pum3, Pxmp4, Rab5if, Rack1, Rad23b, Ran, Rbbp7, Rbis, Rbm25l1, Rbm8a, Rdh16, Reep6, Retreg1, RGD1561181, RGD1563521, RGD1564906, Rheb, Rnf139, Rpl10a, Rpl21, Rpl23, Rpl29,
Rpl32, Rpl39, Rpl6, Rps10, Rps11, Rps17, Rps19, Rps20, Rps3a, Rps5, Rps6, Rps8, Rpsa, Rraga, Rrp7a, S100g, Sar1b, Sds, Sec11a, Sec11c, Sec22b, Sec23b, Selenof, Selenow, Sephs2,
Serp1, Serpina3n, Slc3a2, Slc40a1, Smim14, Smim26, Smim7, Snrpel1, Snw1, Snx5, Spcs3, Sptbn1, Srm, Srxn1, Ssr2, Ssr3, Stat3, Stt3b, Sub1, Sult1a1, Sult1b1, Sult2a1, Sumo3, Tacr1, Tbca,
Tcp1, Tfrc, Tgoln2, Timm10, Timm17a, Timm23, Timm8a1, Tln2, Tmed2, Tmed7, Tmed9, Tmem126a, Tmem14c, Tnfrsf9, Tomm20, Tpt1, Tsku, Ttc13, Tubb4b, Txn1, Ube2b, Ube2f, Ube2g2, Ubqln1, UGT1A6,
Uqcrh, Uso1, Vdac2, Vdac3, Vmp1, Xirp1, Ybx1, Zfp189, Zfp354a

Down-regulated or lower (291):
Ces1e, Nit1, Gck, C9, SULT1C1, Prdx4, Laptm4b, Rnf128, Cnppd1, C1s, Furin, Csad, Urod, Ei24, St3gal6, Pyroxd2, Alad, Serpina10, Smagp, Gjb1, Serpina11, Acaa2, Cyb5a, Adora3, Slc19a2,
Msmo1, Plekhb1, Acox2, Acaa1b, Selenop, Cpt1a, Maob, Enpep, Wfdc2, Aldh6a1, Tmem218, Dio1, Hacl1, Apoc1, Pdia3, Slc22a7, Slc22a18, Baat, Lipc, Fetub, Rmnd5a, RT1-Da, Txnip, Stard10, Nme3,
Ca3, Prph, Itm2c, Nit2, Carhsp1, C13h1orf115, Fabp1, HSD3B, Gdf15, Abcb6, Kank1, Ang, Sod1, Pmvk, Pklr, Dnase1l3, Clpx, Itih4, Cd74, Map2k5, Slc25a30, LOC100910973, Cyp8b1, Psme1, Cpb2,
Gucy1b2, Pdia5, Masp2, Scp2, Haao, Ldhal1, Vtn, Cyp3a18, Yipf1, Ccs, Lhpp, Eci3, Adh1c, Tmem205, RGD1565889, Rnase4, Pemt, Itih3, Pecr, Idi1, Gstt3, Stac3, Cela1, Fcna, Hmgcs1,
Cpq, Gbe1, Cyp2c11, Fmo1, Nrep, Mtarc2, Comt, RGD1565157, Abca8a, Dcxr, Asgr2, Hrg, Sdhb, F10, Tsen34, Hnrnpm, Gchfr, Tsc22d1, Anapc11, Nr1h4, CES5, Mbl1, Ppdpf, Abcc6, Aif1,
C1qb, Mgmt, Stmn1, Vegfa, Slco2b1, Mvd, Id3, Upb1, Sparc, Cyp2e1, Smpdl3a, Azgp1, Etfb, Ldha, Gc, Arhgef19, Mtarc1, Dram2, Acadm, Ehhadh, Slc38a3, Depp1, Ndufs7, Fcgrt, Ugt2b15,
Tmt1a, Slc22a1, Pbld1, Rdh5, Prkd3, Ankrd46, Tmem256, Zfand6, Plg, Rbp1, Nipsnap3a, Sigmar1, Fzd5, Proc, Tspan12, Acadl, Nsdhl, Ctdsp1, Ephx2, Prdx1, Rarres2, Mgat4b, C4bpa, Prodh2, Gne,
Swi5, Sccpdh, Cxxc5, Cpn1, Cth, Hsd3b7, Lamtor2, Lrp1, Nipsnap1, Ces1c, Serpina3c, Echdc2, Slc10a1, C3, Zfp36l1, Fgb, Smpd1, Slc27a2, Acp2, Tmem176a, Cyp1a2, Gamt, Fbxo9, Hao2, Cops9,
Asgr1, Immt, Cfi, Ugp2, Sult1e1, Gclm, Rida, Macrod1, Xylb, Cyp2a2, Apoa5, Srsf5, Osgin1, Adh4, Grhpr, Cyp4f6, Kat2b, Khk, Serpind1, Acly, Stmp1, Crym, Avpr1a, Slc66a2, Bsg,
Spp2, Cd302, Wbp2, Sert1, Dlc1, Otc, Rab29, Cyp51, Ctsf, Nfe2l2, Serping1, Decr1, Fads2, Acsl1, Mpst, Tmem150a, Popdc2, Oaf, Gcgr, Dhrs3, Apoa2, Kmo, Tyrobp, Isca2, Rnls,
C1qa, C5h1orf210, Serpina3m, Fasn, Dnpep, Fabp7, Dpys, G6pc1, Mpc1, Cldn3, Pck1, Col18a1, Lcat, Bkgd, Rfc1, Tst, Hsd17b2, Ccl6, Klkb1, Bri3, Cp, Cxcl12, Ugdh, Sdc2, Ddc,
Hadh, Pxmp2, Mrpl27, Plpp3, Pgrmc2, Glyatl2, Aox1, Akr1d1, C2, Amacr, Npc2, Apcs, C4bpb, G0s2, Fads1, Slc37a4

Set: Itraconazole-30 mg/kg in Corn Oil-Rat-Liver-0.25d
